# CPC012 ASC 24H-BRD-K68202742 (trichostatin a)-10.0

Organism: Homo sapiens
Source: Enrichr library LINCS L1000 Chem Pert
Set type: genes differentially expressed after treatment with a drug or compound
Resource: https://clue.io/

Up-regulated or higher (192):
COPS7B, SLC35F6, TOR1A, APOE, FOXC2, GNAS, TBXA2R, ARID1A, TAF9B, MTERF3, ZNF287, WNT7A, NSUN6, BICC1, ADO, DPY19L2P2, GOLGA1, ARHGAP35, DECR2, CACNA1I, ADIPOR1, HOXA11, CALM1, HLA-DRA, COL18A1,
FCN1, CAMK2B, CMPK1, EI24, SPAG7, SEPTIN6, PHKB, ENPP1, FMO2, ITGA8, CYP2U1, IL6ST, PPP1R3D, DHRS9, MELK, FRS2, LOC440434, CRYGA, DST, DMWD, B9D1, NUP62, TEDC2, CPED1, ARHGDIA,
DPT, ERG, PSME2, RAB3GAP2, ARL4C, ASMTL, ALMS1, AHNAK, DR1, CXCL10, ARHGAP6, SMC1A, BRMS1, ERBB3, HNRNPH2, CACNA1D, TAF1A, TCP10L3, DHRS12, ELK1, MAP3K4, WWC2, PROS1, CLASP2, WSB2,
C1QB, CHCHD7, PYY, CARMIL1, ATP5MJ, EDA2R, DTL, ABCA5, GTF2E2, CCT6A, DDO, HMOX2, DAG1, ACOX1, CDC14B, PGM1, DRG1, ITPR2, AK2, ALDOB, C9ORF38, BNC2, IGHM, ATXN2L, NFIB,
CREBL2, EPS8L1, BTN2A2, GHR, BHMT2, FBL, C6orf120, CLEC16A, IQGAP1, HSPH1, GK, APMAP, CCND2, AQP1, WASHC3, HCG4B, OGDH, ARHGAP33, KLF3, PTPRF, HNRNPL, AGPAT1, MFF, ANKRA2, C1QA,
CDC25A, ALPG, AOX1, APOA1, PPM1B, EPB41L1, NSG2, CINP, TNFRSF4, BCL7C, TMEM230, ARHGAP26, COL1A1, ARID5B, GRIN1, NT5DC2, ARHGAP11A, ANGPTL2, GNAI3, BIN3-IT1, BCL7B, CHIC2, RASA1, BABAM2, APBB2,
ACOT9, TLR5, FEZ2, IPO13, ACAT2, PLEKHH3, KIF18B, MINDY1, HMGXB4, MRPL24, CPNE3, BAP1, ABHD2, LPAR2, SLC2A6, PLXND1, PNP, GINS2, STUM, CDC40, CTAG2, ZNF586, PTK2B, VCAM1, CLN5,
ATP6V0A2, NUDCD3, PMVK, CYB5R4, DNAJC15, KNOP1, DKK3, ANXA9, EN1, QKI, MIF, KDM6A, CNOT4, TEK, NUDT21, TAF7L, DNPH1

Down-regulated or lower (227):
JPT2, C2CD2, ASMT, GPX1, ZNF768, ALMS1, APOBEC3G, LPCAT4, GABPA, CTSE, MMP2, AGER, DDX3X, TUBB6, ELP1, HGF, IL6, TCF12, NAV2, FZD1, TAPBPL, ATP8B2, ALX3, PVT1, PDZK1,
MAPK13, MEP1A, APC2, AMACR, LYRM1, AURKA, DCAF8, TMCO1, CD247, HLA-DMA, KDM4A, CLTB, BAD, HDAC6, ADAMTS8, ATRX, MFSD1, CDC14B, CRTC1, GM2A, CNPY2, BICD2, EIF5B, HSPA13, SHB,
ICAM3, PRKAR1B, CHRNG, DGCR6L, ASB9, IQGAP1, TBC1D16, CLN3, ANP32A, IL22RA1, FRMPD4, TOX4, CD7, ZNF821, ASPN, ZNF83, ABCC6, CPA2, RITA1, PPAN, BHLHE40, ARL2BP, ATF4, NPRL2, REG1CP,
BTNL2, TPI1, FAM131B, DUS1L, PTGDR, IFRD1, DICER1, MCTS1, ERGIC3, CLINT1, RFX5, DDX49, NRIP1, GLRX5, BFAR, ING1, HPCAL4, SH3BP5, CALY, CCZ1, HINT1, NPHP4, FAM53B, IGFBP1, CROCCP3,
ATXN2, NUCB2, ATP2A3, BBS10, ASGR2, ACTR2, NUP133, KIFC3, ZNF10, SLF2, MNAT1, DNAJC6, ATXN3, GFAP, WSB1, EFCAB14, MVB12B, NPRL3, HDC, PREPL, AAMDC, ADCY2, CIAPIN1, CD40, GLOD4,
RNMT, ANKRD2, CDC25B, PSTPIP1, BTBD3, ACVR1, SLC25A46, GNAT1, CSPG5, ATP6V0E1, HBB, TIMM17B, CDK6, NRF1, ALG12, ASGR1, MINAR1, BAZ2A, INF2, RECK, VENTXP1, IGFBP2, BMP3, USP14, CYTH1,
EPRS1, ASAP3, CEP76, MAP1LC3B, CHD7, UQCRC2, OGT, CYB5B, IFT81, BUB1, TMEM258, CD24, BLCAP, HOXA6, OR1A2, AASDHPPT, ERG28, APRT, GJB5, ILK, BPHL, BOP1, ADSL, ARL3, ARL4A,
ALOX5AP, CD52, DMAC2L, ZSCAN2, DPYSL4, GDI2, BMP4, DUSP4, COA1, HAX1, NRXN1, CCDC81, CR2, EIF4G1, ZSCAN18, H3C8, CD33, DLEC1, ATMIN, TNFSF11, BCR, PPP1CA, CA4, MSH6, COX7C,
HSD17B11, IL1A, KNL1, OXSM, DCK, AARSD1, FOXG1, FOXM1, GABRR2, BTF3, ADAR, CFLAR, CENPE, NTRK2, B4GALT1, CYLD, CAD, BABAM2, MAPKAPK2, CBS, APOC4, LINC01565, ADAM28, TOP2A, ANK2,
CACYBP, EIF3M
